Organism: Homo sapiens
Source: Enrichr library LINCS L1000 Chem Pert
Set type: genes differentially expressed after treatment with a drug or compound
Resource: https://clue.io/

Up-regulated or higher (217):
ABR ACOX3 ACTN2 ADAMTS7 ADCYAP1 ADH5 AKAP1 AKAP10 AKAP8L AKR1C2 ALAS1 ALDH18A1 ALDH1B1 ALDH7A1 AMT ANGPT2 ANKRD10 ANXA2P1 ANXA2P2 APAF1 APBB2 APEH APIP APOE ARF3
ARHGAP28 ARL4C ATF4 ATN1 BABAM2 BAP1 BAX BCL6 BEST2 BFSP2 BIRC2 BSPRY C11orf71 C1QB C3orf36 C5 C6orf47 CA12 CA5BP1 CACNA1D CACYBP CALCRL CALM1 CALM3 CAPN10
CAPN9 CAPZB CBLL1 CCDC144A CCDC59 CCHCR1 CCKBR CCL25 CCNA1 CCNA2 CCNL1 CCR2 CCT6A CD3E CDKN2A CELSR3 CENPC CFH CHIT1 CLEC16A CLEC4A CMPK1 CNTN1 COCH COL18A1
COL1A1 COPS8 COQ8A CPNE6 CPS1 CRADD CRAT CRH CRISP1 CRNN CS CTBP1 CTSB CTSS CUL4A CUL4B CXCL10 DACT1 DAG1 DCLK1 DDX52 DENR DGCR8 DHRS12 DICER1
DMTN DNAH3 DNAH9 DNMT3L DPM2 DR1 DSG2 DST DUSP1 DVL1 EDA ELAC2 ELK1 EML3 EPHA3 EPOR ERC2 ETHE1 ETV2 EVI5 EYA1 FAM168B FAM182B FBL FBXL6
FBXO24 FLNA FOSL2 FOXC2 FOXN3 FOXO4 GAB2 GADD45A GALC GALNT3 GBE1 GHR GLO1 GNAI2 GNAI3 GNAQ GOLGA1 GPER1 GREM2 GTF2H3 GUCY1B1 GULP1 HERC6 HESX1 HIGD1B
HK2 HMOX2 HNF4A HSP90B1 HSPH1 IGHM ISOC1 KIAA0753 KIT LAMA3 MAP3K4 MAP3K7CL MELK MPIG6B MRPL12 NAXD NOTCH1 NREP PHGDH PKP3 PLS1 PLXNA1 PLXNB1 PODXL POLD4
POLG2 POU5F1P4 PPIG PRCP PRDX6 PRKAG2 PRKCQ PROS1 PTK2B RFPL2 RFX1 RPL31 RTCB SDHAF3 SIKE1 SIRT3 SLC22A1 SLC30A10 SLC35F6 SLC38A6 SLC3A2 SMARCA4 SNX6 SOD2 SPINK2
SPPL2B SQLE SRC SRGN SRPK3 SSBP2 STIMATE STK10 TEDC2 TJP1 TRIM13 UTP25 VCAM1 VWA7 ZNF451 ZNF586 ZNF593

Down-regulated or lower (111):
- ACKR1 (atypical chemokine receptor 1 (Duffy blood group))
- ACTR5 (actin related protein 5)
- ADAM12 (ADAM metallopeptidase domain 12)
- AGER (advanced glycosylation end-product specific receptor)
- AK4 (adenylate kinase 4)
- AKTIP (AKT interacting protein)
- ALDH3A1 (aldehyde dehydrogenase 3 family member A1)
- ALX3 (ALX homeobox 3)
- APC2 (APC regulator of Wnt signaling pathway 2)
- ARHGAP25 (Rho GTPase activating protein 25)
- ARHGAP26 (Rho GTPase activating protein 26)
- ASAP2 (ArfGAP with SH3 domain, ankyrin repeat and PH domain 2)
- ASGR1 (asialoglycoprotein receptor 1)
- ATP2B1 (ATPase plasma membrane Ca2+ transporting 1)
- ATP2B3 (ATPase plasma membrane Ca2+ transporting 3)
- ATP9A (ATPase phospholipid transporting 9A)
- BAHCC1 (BAH domain and coiled-coil containing 1)
- BDH2 (3-hydroxybutyrate dehydrogenase 2)
- BEX4 (brain expressed X-linked 4)
- CABIN1 (calcineurin binding protein 1)
- CARMIL1 (capping protein regulator and myosin 1 linker 1)
- CBS (cystathionine beta-synthase)
- CCNB2 (cyclin B2)
- CDKN1C (cyclin dependent kinase inhibitor 1C)
- CDX1 (caudal type homeobox 1)
- CEP43 (centrosomal protein 43)
- CEP57 (centrosomal protein 57)
- CHD7 (chromodomain helicase DNA binding protein 7)
- CNN3 (calponin 3)
- COL6A1 (collagen type VI alpha 1 chain)
- CRHR2 (corticotropin releasing hormone receptor 2)
- CTNND1 (catenin delta 1)
- CYP2A7P1 (cytochrome P450 family 2 subfamily A member 7 pseudogene 1)
- CYTH1 (cytohesin 1)
- DAXX (death domain associated protein)
- DCAF8 (DDB1 and CUL4 associated factor 8)
- DMAC2L (distal membrane arm assembly component 2 like)
- DPP6 (dipeptidyl peptidase like 6)
- DTNA (dystrobrevin alpha)
- EED (embryonic ectoderm development)
- EXOSC2 (exosome component 2)
- EXOSC4 (exosome component 4)
- FAM149B1 (family with sequence similarity 149 member B1)
- FAM153A (family with sequence similarity 153 member A)
- FAT1 (FAT atypical cadherin 1)
- FBXO28 (F-box protein 28)
- FBXO42 (F-box protein 42)
- FGA (fibrinogen alpha chain)
- FHL1 (four and a half LIM domains 1)
- FXYD7 (FXYD domain containing ion transport regulator 7)
- GLDC (glycine decarboxylase)
- GLRX3 (glutaredoxin 3)
- GOLPH3 (golgi phosphoprotein 3)
- GRAMD4 (GRAM domain containing 4)
- HAVCR1 (hepatitis A virus cellular receptor 1)
- HFE (homeostatic iron regulator)
- HR44
- HS3ST3A1 (heparan sulfate-glucosamine 3-sulfotransferase 3A1)
- HS6ST1 (heparan sulfate 6-O-sulfotransferase 1)
- HTR3A (5-hydroxytryptamine receptor 3A)
- HUNK (hormonally up-regulated Neu-associated kinase)
- ID4 (inhibitor of DNA binding 4)
- IFNA2 (interferon alpha 2)
- IMPDH1 (inosine monophosphate dehydrogenase 1)
- IREB2 (iron responsive element binding protein 2)
- JMJD6 (jumonji domain containing 6, arginine demethylase and lysine hydroxylase)
- KCNA6 (potassium voltage-gated channel subfamily A member 6)
- KCND3 (potassium voltage-gated channel subfamily D member 3)
- KRT4 (keratin 4)
- LILRB3 (leukocyte immunoglobulin like receptor B3)
- LINC01565 (long independently transcribed non-coding RNA 1565)
- LOC100170939
- LPGAT1 (lysophosphatidylglycerol acyltransferase 1)
- METTL4 (methyltransferase 4, N6-adenosine)
- MST1R (macrophage stimulating 1 receptor)
- MTCL1 (microtubule crosslinking factor 1)
- NALF1 (NALCN channel auxiliary factor 1)
- NEMP1 (nuclear envelope integral membrane protein 1)
- NPR2 (natriuretic peptide receptor 2)
- NRAS (NRAS proto-oncogene, GTPase)
- NUSAP1 (nucleolar and spindle associated protein 1)
- OGT (O-linked N-acetylglucosamine (GlcNAc) transferase)
- OR2W1 (olfactory receptor family 2 subfamily W member 1)
- OR7A5 (olfactory receptor family 7 subfamily A member 5)
- OR7C1 (olfactory receptor family 7 subfamily C member 1)
- PCM1 (pericentriolar material 1)
- PDE4DIP (phosphodiesterase 4D interacting protein)
- PGGT1B (protein geranylgeranyltransferase type I subunit beta)
- PSMD10 (proteasome 26S subunit, non-ATPase 10)
- PSPH (phosphoserine phosphatase)
- RFX5 (regulatory factor X5)
- RPAP1 (RNA polymerase II associated protein 1)
- SH3BP5 (SH3 domain binding protein 5)
- SMNDC1 (survival motor neuron domain containing 1)
- TCEA1 (transcription elongation factor A1)
- TM4SF1 (transmembrane 4 L six family member 1)
- TRIO (trio Rho guanine nucleotide exchange factor)
- TUBB6 (tubulin beta 6 class V)
- VPS26C (VPS26 endosomal protein sorting factor C)
- YRDC (yrdC N6-threonylcarbamoyltransferase domain containing)
- ZNF148 (zinc finger protein 148)
- ZNF783 (zinc finger protein 783)
- ZNF787 (zinc finger protein 787)
- ZNF79 (zinc finger protein 79)
- ZNHIT2 (zinc finger HIT-type containing 2)
- ZNHIT3 (zinc finger HIT-type containing 3)
- ZNHIT6 (zinc finger HIT-type containing 6)
- ZSCAN12 (zinc finger and SCAN domain containing 12)
- ZSCAN16 (zinc finger and SCAN domain containing 16)
- ZYX (zyxin)
- ZZEF1 (zinc finger ZZ-type and EF-hand domain containing 1)

Gene list: CPC008 HT29 6H-wortmannin-10.0
